Organism: Homo sapiens
Source: Harmonizome dataset LINCS L1000 CMAP Signatures of Differentially Expressed Genes for Small Molecules
Set type: small molecule perturbation
Association: gene-small molecule associations by differential expression of gene following small molecule perturbation
Measurement: gene expression by L1000 assay

Increased expression (49):
- BID (BH3 interacting domain death agonist)
- TNC (tenascin C)
- ELOVL2 (ELOVL fatty acid elongase 2)
- EI24 (EI24 autophagy associated transmembrane protein)
- NPY1R (neuropeptide Y receptor Y1)
- TMEM176B (transmembrane protein 176B)
- CHN2 (chimerin 2)
- NANOG (Nanog homeobox)
- DPP4 (dipeptidyl peptidase 4)
- PRKAR2B (protein kinase cAMP-dependent type II regulatory subunit beta)
- SH2B3 (SH2B adaptor protein 3)
- CITED2 (Cbp/p300 interacting transactivator with ED-rich tail 2)
- NLGN4X (neuroligin 4 X-linked)
- EDNRB (endothelin receptor type B)
- ITM2A (integral membrane protein 2A)
- IGFBP5 (insulin like growth factor binding protein 5)
- PXDN (peroxidasin)
- ABHD6 (abhydrolase domain containing 6, acylglycerol lipase)
- SLC43A3 (solute carrier family 43 member 3)
- PTX3 (pentraxin 3)
- RRAGD (Ras related GTP binding D)
- DHCR24 (24-dehydrocholesterol reductase)
- DMXL2 (Dmx like 2)
- LMO2 (LIM domain only 2)
- MZB1 (marginal zone B and B1 cell specific protein)
- GNA15 (G protein subunit alpha 15)
- MAPT (microtubule associated protein tau)
- SCGB2A1 (secretoglobin family 2A member 1)
- ITGA4 (integrin subunit alpha 4)
- STAR (steroidogenic acute regulatory protein)
- PEG3 (paternally expressed 3)
- TMEM255A (transmembrane protein 255A)
- TNFAIP6 (TNF alpha induced protein 6)
- ARMCX2 (armadillo repeat containing X-linked 2)
- HOXC6 (homeobox C6)
- 1060P11.3
- IRS2 (insulin receptor substrate 2)
- ADA2 (adenosine deaminase 2)
- MPPED2 (metallophosphoesterase domain containing 2)
- PDGFD (platelet derived growth factor D)
- GUSBP11 (GUSB pseudogene 11)
- PNMA8A (PNMA family member 8A)
- VCAN (versican)
- MATN2 (matrilin 2)
- BHLHE41 (basic helix-loop-helix family member e41)
- PDE4B (phosphodiesterase 4B)
- FABP7 (fatty acid binding protein 7)
- CXCL14 (C-X-C motif chemokine ligand 14)
- LY96 (lymphocyte antigen 96)

Decreased expression (48):
AKR1C2, AKR1C3, APOLD1, ATP9A, CD24, CDK6, CDKN2A, CLU, COL4A6, CXCL13, DSTN, ENC1, EZR, FERMT1, FGFR2, FOLR1, GATA6, GPRC5A, GPX2, HOPX, HPGD, HSPD1, IL17RB, KCNN4, MAP7,
MTCL1, MTSS1, MYCBP, NDRG1, NEBL, NQO1, PALLD, PAWR, PERP, PIK3IP1, PLSCR3, PRKCZ, PRSS21, RHOB, SERINC3, SLC7A8, SMYD3, SOX9, SPINK1, SRC, SYNGR3, TPD52, VDAC1

Gene set: BRD-K57309821_-666_HEPG2_6.0_h_10.0_um
